Gene set: APTO-253_SNU-1
Species: Homo sapiens
Database: Harmonizome dataset Tahoe Therapeutics Tahoe 100M Perturbation Atlas
Description: APTO-253 perturbation in SNU-1 cell line (Tahoe Therapeutics)
Set type: drug perturbation
Association: gene-drug perturbation associations by differential expression of gene following drug perturbation
Measurement: gene expression by RNA-seq

Increased expression (100):
GAPDH PTMA RPS6 RPS8 PKM TMSB4X PDE4D EZR GOLGA4 HSP90AA1 CENPF PABPC1 ENO1 B2M LDHA HSP90AB1 MKI67 POTEF RHOA ACTG1 RPS12 PFN1 ERO1A RPL3 DSTN
EIF1 CITED2 TXNIP RPL34 TXNRD1 RPL35A HSP90B1 NPM1 RPLP0 TOP2A MT2A UBC NUCKS1 HSPB1 PRDX2 SET KPNB1 TPM4 ANXA1 RPLP2 RPL26 RPL19 RPL7A ARL4C CD55
ITGB1 RPL32 ZNF292 SRRM2 PRRC2C RPL9 RTN4 ENO2 KIF5B DUSP4 TPT1 S100A10 S100A6 ERC2 KHDRBS1 RPL12 TAF1D RACK1 RPS2 KTN1 ATF4 PPP3CA YWHAB RPS3 RPL8
EEF2 SMC3 LOC102724023 RPS19 RPL11 HDGF BRD4 RPLP1 BNIP3 PCBP2 RBPJ DNAJC5 PLK2 TM4SF1 S100A9 MTDH RPS13 CALM1 RPL30 HSPD1 TJP1 ROCK1 FTL RPL27A RB1CC1

Decreased expression (100):
- CPED1 (cadherin like and PC-esterase domain containing 1)
- IMMP2L (inner mitochondrial membrane peptidase subunit 2)
- B3GALT1 (beta-1,3-galactosyltransferase 1)
- RBMS3 (RNA binding motif single stranded interacting protein 3)
- PDE4B (phosphodiesterase 4B)
- CACNB4 (calcium voltage-gated channel auxiliary subunit beta 4)
- AHNAK (AHNAK nucleoprotein)
- INPP4B (inositol polyphosphate-4-phosphatase type II B)
- TTC28 (tetratricopeptide repeat domain 28)
- SLC1A3 (solute carrier family 1 member 3)
- EGFR (epidermal growth factor receptor)
- FHIT (fragile histidine triad diadenosine triphosphatase)
- AGAP1 (ArfGAP with GTPase domain, ankyrin repeat and PH domain 1)
- BMP10 (bone morphogenetic protein 10)
- CAMKMT (calmodulin-lysine N-methyltransferase)
- PRELID2 (PRELI domain containing 2)
- NPAS2 (neuronal PAS domain protein 2)
- NFAT5 (nuclear factor of activated T cells 5)
- GSE1 (Gse1 coiled-coil protein)
- VCL (vinculin)
- HSPA5 (heat shock protein family A (Hsp70) member 5)
- SMYD3 (SET and MYND domain containing 3)
- GLI3 (GLI family zinc finger 3)
- SLC5A3 (solute carrier family 5 member 3)
- BABAM2 (BRISC and BRCA1 A complex member 2)
- RFC3 (replication factor C subunit 3)
- LPP (LIM domain containing preferred translocation partner in lipoma)
- INTS6 (integrator complex subunit 6)
- HEG1 (heart development protein with EGF like domains 1)
- MSI2 (musashi RNA binding protein 2)
- CYB5B (cytochrome b5 type B)
- NFIA (nuclear factor I A)
- MTHFD1L (methylenetetrahydrofolate dehydrogenase (NADP+ dependent) 1 like)
- RAD18 (RAD18 E3 ubiquitin protein ligase)
- PTPRN2 (protein tyrosine phosphatase receptor type N2)
- EXOC4 (exocyst complex component 4)
- NBEA (neurobeachin)
- CAMK1D (calcium/calmodulin dependent protein kinase ID)
- LRPPRC (leucine rich pentatricopeptide repeat containing)
- PRUNE2 (prune homolog 2 with BCH domain)
- RRBP1 (ribosome binding protein 1)
- FHAD1 (forkhead associated phosphopeptide binding domain 1)
- CAMTA1 (calmodulin binding transcription activator 1)
- GALNT10 (polypeptide N-acetylgalactosaminyltransferase 10)
- SOX6 (SRY-box transcription factor 6)
- AEBP2 (AE binding protein 2)
- GCNT1 (glucosaminyl (N-acetyl) transferase 1)
- ARID1B (AT-rich interaction domain 1B)
- MYOF (myoferlin)
- TTC3 (tetratricopeptide repeat domain 3)
- PTPRG (protein tyrosine phosphatase receptor type G)
- PDE7B (phosphodiesterase 7B)
- GPHN (gephyrin)
- DIAPH2 (diaphanous related formin 2)
- EHBP1 (EH domain binding protein 1)
- ZNF438 (zinc finger protein 438)
- NEBL (nebulette)
- GALNT5 (polypeptide N-acetylgalactosaminyltransferase 5)
- CFAP44 (cilia and flagella associated protein 44)
- ZNF217 (zinc finger protein 217)
- FOXP1 (forkhead box P1)
- HNRNPA2B1 (heterogeneous nuclear ribonucleoprotein A2/B1)
- TMEM65 (transmembrane protein 65)
- PHF3 (PHD finger protein 3)
- IRS1 (insulin receptor substrate 1)
- UNC13A (unc-13 homolog A)
- CRPPA (CDP-L-ribitol pyrophosphorylase A)
- DYNC1H1 (dynein cytoplasmic 1 heavy chain 1)
- ASPH (aspartate beta-hydroxylase)
- FLNB (filamin B)
- PRKAG2 (protein kinase AMP-activated non-catalytic subunit gamma 2)
- TBC1D22A (TBC1 domain family member 22A)
- MEIS2 (Meis homeobox 2)
- SH3TC2 (SH3 domain and tetratricopeptide repeats 2)
- ASCC3 (activating signal cointegrator 1 complex subunit 3)
- PSPC1 (paraspeckle component 1)
- COMMD10 (COMM domain containing 10)
- SDK1 (sidekick cell adhesion molecule 1)
- DDX5 (DEAD-box helicase 5)
- TRMT11 (tRNA methyltransferase 11)
- TAS2R14 (taste 2 receptor member 14)
- RAD51B (RAD51 paralog B)
- ARMH4 (armadillo like helical domain containing 4)
- KIAA1958 (KIAA1958)
- EFNA5 (ephrin A5)
- PRH1 (proline rich protein HaeIII subfamily 1)
- MICAL3 (microtubule associated monooxygenase, calponin and LIM domain containing 3)
- MYO5C (myosin VC)
- GPATCH8 (G-patch domain containing 8)
- FNDC3B (fibronectin type III domain containing 3B)
- GBE1 (1,4-alpha-glucan branching enzyme 1)
- SUCLG2 (succinate-CoA ligase GDP-forming subunit beta)
- ENOSF1 (enolase superfamily member 1)
- RBFOX2 (RNA binding fox-1 homolog 2)
- SMURF2 (SMAD specific E3 ubiquitin protein ligase 2)
- PPP1R10 (protein phosphatase 1 regulatory subunit 10)
- KDM4C (lysine demethylase 4C)
- GPATCH2L (G-patch domain containing 2 like)
- XXYLT1 (xyloside xylosyltransferase 1)
- DOCK1 (dedicator of cytokinesis 1)
